Organism: Homo sapiens
Source: CM4AI KOLF21J CRISPRi Gene Perturbation Atlas, Harmonizome

Up-regulated genes (250):
ABCA9, ABCG5, ABTB3, ACTL8, ADGRE3, ADH4, ADRB1, AIPL1, AKIRIN1, ALK, ALPG, ANKRD33, ARHGAP15, ARPC4, ASTL, ATOH7, ATP5F1B, ATP8B1, ATP8B4, BFSP2, BIRC3, BRD2, BRDT, BTBD17, C10orf53,
C10orf90, C1orf74, C1QL2, C9orf43, CA1, CA7, CBLIF, CC2D1B, CCDC102B, CCDC174, CCDC40, CCDC71L, CCDC83, CD6, CD7, CDK7, CEBPZ, CFAP144, CFB, CHADL, CHRNA10, CIMIP3, CIROP, CNGB1, CNMD,
COL17A1, COXFA4L2, CPTP, CR1, CRIP2, CSPG4, CYB561D1, CYP26A1, CYP2A6, CYP3A4, DACT1, DDTL, DDX4, DDX47, DHRS9, DNAAF6, DPPA4, DRD2, EDEM1, EMCN, EPB41L5, ERVMER34-1, ESR2, FAM153A, FAM177B,
FGF18, FGF9, FIRRM, FLRT3, FNTB, FOXP2, FXR2, GDNF, GDPD4, GH1, GINS4, GLOD5, GLP2R, GNMT, GP1BB, GPALPP1, GPAT2, GPR31, GPR55, GRAP2, GSDMA, HAO2, HEPHL1, HK2, HSD17B1,
IGFL3, IL40, ILF3, IRX3, ITGB1BP2, IWS1, KCNE5, KIAA1755, KIAA2012, KLF2, KRTAP13-4, LBHD1, LDB1, LEF1, LIPH, LOC124904542, LRRC43, LRRC56, LYVE1, MACROD1, MAGEC3, MAP6, MCCC2, MED16, MESP1,
MIA, MUC16, MUC5B, MUSK, MYADML2, MYBPHL, MYO16, MYSM1, NACAD, NDP, NGB, NHLRC4, NKX6-1, NLRP10, NMRK2, NOS2, NPHP3, NSDHL, NTNG2, NUDT21, NUP210L, NUTM2B, NWD1, NYAP1, ODF1,
OLFML1, P2RX4, P2RY6, PAG1, PARP3, PCDHA7, PCDHB15, PCDHGA1, PCDHGB1, PDILT, PGAM5, PIH1D2, PIP4K2A, PLN, POPDC2, POU3F2, PPP6R3, PRH2, PRPH, PRSS37, PTDSS2, QRFP, RAB25, RAET1E, RASD1,
RASD2, RBBP8NL, RBFOX2, RFX6, RLN3, RNF17, RPL24, RRP12, RSPH4A, RSPO2, S100A5, SCGN, SEPTIN12, SERPINB3, SERPINI2, SFXN3, SH2D6, SI, SIGLEC9, SIM1, SLC1A2, SLC22A9, SLC38A3, SLC5A11, SLC7A14,
SMARCA2, SPATA31F3, SPATA31G1, SPHK1, SPINK14, SPINK6, SPON2, SREK1, SRL, STAB2, STXBP5L, STYXL2, SULT6B1, SYNDIG1L, TAS2R46, TBC1D10C, TBX20, TDRD9, TEX12, TEX48, TGFB2, THAP3, THBS2, THTPA, TIGIT,
TLDC2, TMEM119, TMEM255A, TMEM60, TMIE, TMPRSS11F, TPSD1, TRA2B, TRIM73, TSGA13, TSPO2, TUBA4B, TUBGCP3, TXNDC15, TYMP, USP31, USP53, UTS2R, VCX, VCX3A, WEE2, WFDC13, WNT3A, ZBED6, ZNF595

Silenced gene: DLG5
